Gene list: RETSAT
Species: Homo sapiens
Database: Harmonizome dataset CM4AI KOLF21J CRISPRi Gene Perturbation Atlas
Description: retinol saturase (all-trans-retinol 13,14-reductase).  (NCBI Entrez Gene Database, 54884)
Set type: gene perturbation
Association: gene-gene perturbation associations by differential expression of gene A following perturbation of gene B
Measurement: gene expression by RNA-seq

Increased expression (230):
CCL25, ANKRD33, TRIM15, WDR64, SLCO2B1, RAB37, PSORS1C2, VWA7, LTC4S, ASPA, MUSK, CLEC4G, GALNT15, NPBWR1, RTL9, CTSO, NMBR, RNF39, C2CD4D, TMEM278, FAM3D, CHRFAM7A, GLYATL1B, LGALS7B, SPATA22,
DRC5, RAD21L1, LOC390937, IL22RA1, IGFL3, TMEM176B, IGFL2, HTR6, NAPSA, CST11, MEP1A, P2RY6, RNF17, CFHR3, TPBGL, IL5RA, CD68, S100A5, SPMIP1, TAS2R13, MPL, VCX, OVCH1, MB21D2, KCNE4,
C9orf152, PCDH9, SLC16A4, RSPO1, OPRL1, RPEL1, SHCBP1L, GIMAP2, C12orf71, SUSD2, SLC22A9, CIMIP2A, HBG2, CXCL13, OR52E5, MAJIN, VSIG8, GATA1, CSF1, LTF, TMEM119, ERVW-1, SELENOO, EPCIP, ADAMTSL4-AS2,
CPNE8-AS1, SAMTOR, CIMAP1D, H3C3, MUCL3, TEX13C, PLPP4, PLEK2, FAM131C, SIM2, CD79A, ANXA10, MAG, TNFRSF14, CLDN5, TUBA3E, PCDHA7, ZNF436, OVOL3, TLR6, CCR9, EXOC3L1, GJD2, SLC12A5, INSRR,
C6orf118, KCNT1, CFAP45, PGC, ATP13A4, SCN3A, CERS3, SYNE3, KLHL6, CLRN2, CXCR4, CPSF4L, DNAJC10, GOLGA6A, KCNA6, C16orf78, KCNK9, ACKR2, C9orf57, TBC1D28, PDCD1, CYBB, SLC40A1, GBA3, CFP,
CLEC4D, MAB21L1, TBXA2R, INSM1, DND1, SLC38A3, HSD11B1, CDH22, MOBP, SERPINB3, LAMB4, VAV1, CRHBP, B4GALNT2, TTC9B, C2CD4B, AGXT2, LRRK2, EGR4, CTXN2, PTHLH, DMRT1, TEX29, MAPK8IP2, DDX54,
PTCRA, PODN, RASGRF1, CIB3, ATP6V0D2, HTR4, FRMPD1, BPIFC, STOML3, CDCP2, ANGPTL3, XCR1, TRPM5, PGM5, SLC10A4, CLCA4, BOLA2, ADGRF1, RGPD1, DNAJB9, NPY, NPPC, ENPP3, FSTL5, FRS2,
TMPRSS4, SH2D4B, FMNL2, CALU, MYO19, NOS3, FCSK, NDUFS8, SLC35B4, DUSP4, MRPL32, ABHD14A, PCDHGA9, C17orf107, FBXL22, CCNG2, GCK, IFT70B, CNTN5, ZC3H11C, HINT3, C12orf75, DNAJC4, MSANTD2, HTT,
ELFN1, SRGAP2B, ST7L, PXDNL, PSMD6, HMOX1, SEPTIN11, MYO1H, GREB1L, NR2C2, FAM149A, LYG1, OGFOD3, CTDSPL, RFTN2, PPP1CB, DNAJB2, DYRK1A, TPO, PGK1, YBX3, NUP98, ERI3, ZNF227, TEX30,
APPL2, ACAA1, CASP8AP2, SALL3, C22orf39

Decreased expression (123):
MPZL2, SMTNL2, RLN2, C11orf86, BRINP2, VASN, CR2, OR6A2, FABP12, TMC8, ABCA4, NR4A2, KIF12, ECSCR, EIF3CL, SLC28A1, AMER2, LBP, OSBPL7, MISP3, ABCA9, MYOT, AXDND1, AKR1D1, ERVFRD-1,
LRFN1, SCRG1, E2F3, FPR3, PI15, BTC, TRIM17, ADRB2, PDZD9, CPLANE2, ACOX2, TRADD, SLCO2A1, RUMY3, CCDC78, IL11, EFCC1, ZCCHC12, FBXO43, SLC38A8, SPEF1, CCDC152, UBXN10, GOLGA8R, TSNAXIP1,
IGIP, SARAF, FGD3, CIMAP3, ATP6V1F, SGF29, GNB3, THBS2, CCNL1, ALX1, RPL10, RHOT2, ASF1A, UBE2T, EFHC1, ABCD3, ZDHHC9, H3C12, POMT2, FAM168B, ZBTB14, PILRA, EPPK1, PDE4B, ZNF45,
WDR13, PPM1L, RAD51AP2, GABRA4, CDH26, QRFPR, ACTR3, CFAP52, GRM4, BMPR1B, TSPAN2, CIRSR, ZNF471, CCDC136, NUDT2, TCF19, SYNGAP1, OCIAD2, NOL12, AMOT, TAPT1, H2BC17, THRA, H1-3, GEMIN6,
DYRK4, NR6A1, MYH2, ZNF880, TNFAIP6, VPS52, FYCO1, NUP160, SIPA1L1, GRM5, RGS9, PAQR4, TMCO1, PBX4, CAPZA1, SMIM3, HELQ, FOXN3, COLGALT1, DHCR7, LDB2, RNF10, THAP9
